Set: 7d FUR
Species: Rattus norvegicus
Database: Enrichr library TG GATES 2020
Set type: genes differentially expressed in rat or human cells and tissues after a compound
Resource: https://toxico.nibiohn.go.jp/english/

Genes (202):
Abhd6, Acacb, Acly, Acsl5, Acsm5, Acvr1, Ahsp, Alas2, Alox15, App, Asap2, Aspm, Atf4, Atxn7l1, Aurka, Aurkb, Birc2, Bpgm, Bub1, C2h4orf46, Cavin3, Cbll1, Ccdc117, Ccna2, Ccnb1,
Ccnb2, Ccnl2, Cdc20, Cdc25b, Cdca2, Cdca3, Cdkn3, Cdr2, Cenpk, Chek1, Cpa3, Cpsf6, Csad, Cxcl13, Cyp1a2, Cyp26b1, Cyp2d4, Cystm1, Dact2, Ddhd1, Ect2, Efna1, Eif4ebp3, Elf1, Elovl2,
Elovl6, Emc1, Enpp5, Esr1, Fabp5, Fads2, Fam117b, Fam13a, Fan1, Fbln5, Fgf1, Fgf21, Fmo1, Fstl1, Fzd1, G0s2, GM4961, Gnl3, Gnmt, Gpm6a, Gpt, Grem2, H1f10, H6pd, Hacd2,
Hbb-b1, Hes6, Hhex, Hltf, Hmmr, Hnrnpu, Hsd11b2, Hspa4l, Igfbp1, Igfbp2, Ints6, Irs3, Jam2, Kank2, Kbtbd2, Kif20a, Kif20b, Kif22, Kif23, Klrg1, Knstrn, Krt19, Cdk1, Lin37, LOC100912041,
Lpp, Lrtm2, Ltc4s, Mat2a, Mbnl3, MCHM2, Mcm4, Mcm6, Mcpt1, Me1, Med13, Mest, Mex3c, Mideas, Mki67, Mknk2, Mnd1, E2f2, Myc, Nfkbiz, Nip7, Nolc1, Nr1i3, Nusap1, Onecut2,
Otub2, P2ry2, Pclaf, Per2, Plin3, Plxna2, Pnpla3, Pou6f1, Ppif, Ppp1r14a, Ppp1r2, Ppp2r2a, Prc1, Prcp, Prlr, Psmb9, Ptgr1, Racgap1, Rapgef4, Rbm39, Rell1, Riox1, Rrp12, Rrs1, Rsad2,
Rsrp1, RT1-CE5, Rtn4, Secisbp2l, Sez6, Slc16a10, Slc34a2, Slc38a2, Slc4a1, Slc4a4, Slc6a6, Slpi, Smad7, Socs2, Sparcl1, Spc24, Spc25, Spink1, Sppl2a, Ssx2ip, Sv2b, Tceal9, Tcf19, Thrsp, Thumpd1,
Tk1, Tle1, Tmcc2, Tmem144, Tmem164, Tmem176a, Tnfrsf9, Tom1l2, Top2a, Tor3a, Trib3, Trmt61a, Tspan33, Ttc28, Tusc3, Ube2c, Ube2o, Ugt2b34, Ugt2b34l1, Utp15, Vcl, Xk, Ythdf2, Zdhhc2, Zfp189,
ZFP750, Zwint
